# MID1IP1

Organism: Homo sapiens
Source: Harmonizome dataset CM4AI KOLF21J CRISPRi Gene Perturbation Atlas
Set type: gene perturbation
Association: gene-gene perturbation associations by differential expression of gene A following perturbation of gene B
Measurement: gene expression by RNA-seq

MID1 interacting protein 1.  (NCBI Entrez Gene Database, 58526)

Increased expression (230):
MAGEA8, TNFSF10, MYOM3, ALPK2, SP7, TRIM74, NRROS, THRSP, TPSD1, CD68, TNFSF18, RSPO1, SIGLEC1, GPR151, SOX14, PNMA5, TNFSF15, RASSF10, RRAD, ARHGAP36, OLIG3, MEI1, RLN3, SHE, NPIPA8,
RNASE6, FAM81B, NPR3, DSPP, ANXA2R, GALP, NEUROD1, C5orf46, ASCL2, OR5AS1, DDX53, TLDC2, RFX6, GNAQ, MMP20, VSX1, GALR2, GRP, EVPL, CHRNA10, ZNF34, NLRP8, MAGEA2, LOC122455340, STAT3,
C3AR1, AVPR1B, SOHLH1, TRPC7, DUSP8, SPATA31C2, SLC2A7, APOBEC3H, SFTPA2, IRAG2, DERPC, REDIC1, ERLN, SERTM2, MAJIN, CATSPERZ, SOFU1, CABCOCO1, MSANTD5, PMIS2, TMEM40, KCND3, C1QL4, ACTRT1, ARHGDIB,
PIGR, TMEM212, CD274, NKAPL, SLC5A8, OR51G2, OR51A7, OR2A1, IL12RB1, PCDHA3, CFAP45, SLC9A2, OR51B5, OR7C1, PTGDR2, IRF5, GGT5, KLHL33, PCDHA6, CAMP, CH25H, SERINC4, TAF7L, IL36R, POU2AF1,
FAM209A, MUC13, LYL1, COMP, PROK1, TPSB2, F2RL3, CALHM1, TCEA3, SUPT20HL1, LRRK2, ZNF541, CEBPE, CYP2A6, RNASE10, OLFML1, ADAM2, CWH43, HK3, DMRTA2, BCL2L15, RGS4, PFN4, ABLIM3, SERPINB2,
C22orf31, GOLGA8J, GOLGA8R, GOLGA8T, SLC6A20, PRTN3, ZIM2, IL9R, SLC4A1, RASL11A, B4GALNT1, LY6G6C, SYNGR4, VAV1, PRSS37, PRSS33, LRRC24, FNDC1, TGM4, HGFAC, MAEL, TSPAN32, SNTN, TGM3, PRSS55,
MAGEA10, ABCA10, OR13A1, FOXP3, ANKRD33, GALNT15, PGM5, IL17F, TMEM132D, FNDC9, SOX30, VCAM1, CLCNKB, RERGL, DEFB134, WFDC10A, FUT5, FGF17, LST1, ACSM5, PIBF1, CLCN4, LRMDA, WDR53, INSYN1,
MBOAT2, USP13, AGAP9, TEF, SLC5A12, SMIM20, RBSN, ZC3H12B, KCNAB2, DAW1, TSGA10, SLC35C1, TBC1D5, PPM1B, PSRC1, ZFP92, DNAH5, TSPYL4, PMF1, KBTBD2, TCAF1, CNTNAP3, SGO2, RPS27, SERPINE2,
SLC35A5, TRIM37, CHAF1A, ZSCAN30, P4HB, SUSD1, TM7SF2, RPL34, POLG2, RYR1, WASHC5, NADK2, TUBB6, DEPDC1B, MEGF11, GPR153, ABCC6, WIPF3, ESYT2, MYOM1, ZNF513, H2BC9, RRAS2, ARSB, AKR1E2,
MCRIP1, FOXN3, ZDHHC5, TRIM56, CLDN1

Decreased expression (118):
SYNPO2 B3GALNT2 UPP1 MLKL FOXO6 FGF22 ANKRD37 CPNE5 RUNX1T1 CMTM7 NPM2 FYB2 DLGAP4 HSPB6 IL12A ST18 BMX STAB1 ITIH4 MOGAT3 MUCL3 NBPF10 AWAT1 GJA5 IFT70A
ENTHD1 CX3CL1 TMEM151A DRICH1 OR10A2 GFI1B DQX1 F2RL2 SLC11A1 MRAP RGCC PENK NAT2 CAGE1 ANAPC1 GDPD3 MEIS1 MOG ORC1 TSPAN16 TNFAIP6 PCDHAC1 PLAC8 LCP1 BNC1
FBP2 TMEM223 CYP11A1 HAUS5 CACNA1H SLC3A1 ITLN2 GNB3 THSD4 NXF1 KCNJ12 SNX33 CSTF2 ABHD14B SLTM LCN2 SH2D2A DPP4 CPZ IRF1 TENT5C CCDC92 DEUP1 MAPKAP1 PLCH1
DCP1B BDNF ZNF823 GADD45G SDHAF2 ZFP91 RASSF9 HAPLN2 SPOCK1 GINS4 THOC2 HERC1 POLR2K PKIG NDOR1 NLRX1 ZNF706 TERF2 NLRC4 SAP30 ATN1 GFRA3 DCTD CHGB RCOR2
KLHL25 RPL15 ZNF658 SNX32 MID1IP1 CRYZL1 SPAG4 ASB18 NAP1L4 CLIC4 CD86 MAPK15 TULP2 HHAT QPCT HINT2 VAMP5 KIF6
